Organism: Homo sapiens
Source: Enrichr library LINCS L1000 Chem Pert Consensus Sigs
Set type: genes differentially expressed after treatment with a drug or compound
Resource: https://maayanlab.cloud/sigcom-lincs/#/Download

Up-regulated or higher (245):
GJA1, UBE2S, RGS4, MAN1C1, ACTA2, UBE2C, LCP2, ETFB, HLF, TMEM176A, SMPDL3A, TNFSF10, ALDH1A1, MOXD1, NEK2, CXCL13, SLC16A1, CFI, FBXO21, FERMT1, ANG, SFTPC, MT1E, AK4, AKR7A3,
TENM4, CKS2, PRC1, RRM2, AQP4, TRIB2, TOP2A, TBC1D4, IL32, PEBP1, MT1HL1, IPO7, ARHGEF3, CCNB1, CDK1, MT2A, COG7, IQGAP2, PIN1, HNMT, HSPA2, PIMREG, PSMB5, MAGED1, INSR,
CDC25A, SMARCA2, MCM5, KLHDC8A, MT1H, IDO1, DCK, COLEC11, PRKCQ, LPAR6, RSL1D1, SERPINA5, CSRP1, NIP7, CHI3L1, SOCS1, RNASET2, SMARCA1, CYB5R1, MRPS16, AMD1, GSTA4, EGLN3, TRAF3IP2, FSCN1,
AGT, MTHFD1, HGD, SFTPA2, DRC9, HSPA8, COPS7A, KLK11, ITIH2, STAC, SRRM1, DCXR, TRIM24, PON3, MT1F, GALC, COL1A2, RASGRP1, DLK1, CDK4, SERPINA1, TFPI, CRYBG1, BAALC, POLE2,
SRSF6, OXA1L, SHCBP1, APOC1, MT1X, NKX3-1, TMEM14A, CXCL9, SOD2, ENC1, TXNDC9, CNN2, ABLIM1, DPYSL2, FABP5, IL33, SLC15A2, MUC5B, RBPMS, TUBB4B, AFP, C7, CLEC2B, CXCL10, MRPS12,
ADH5, TNS3, CCL19, TUBB2A, SNRPE, LYZ, METTL1, MYH10, STARD7, MAD2L1, POP5, C1QA, PDSS1, PSTPIP2, SERPINE2, POU2AF1, RHOBTB3, A2M, TSLIG3A, POLR3G, CLDN10, PIPOX, ANOS1, PON2, NCALD,
CDC42, PBK, ACAT2, NAV2, KHDRBS3, TSPAN8, CHL1, CD27, SERPINB9, GMDS, MARCKS, CCDC86, PTTG1, NUSAP1, ST6GALNAC2, COL6A3, IRF1, SERPINB5, PCYOX1, LTF, FABP7, MARCKSL1, VSNL1, NT5DC2, MLH1,
RBM14, DACT1, CP, MFHAS1, GNA14, CDO1, RFC2, HPGD, SUV39H1, LEF1, PAGE4, GZMK, NFATC3, TMEM176B, RPS4Y1, BPHL, GBP1, RBM3, CEACAM1, TUBB3, CARMIL1, ABHD2, FGG, CD38, CCL13,
GADD45G, PTPRN2, IKZF1, CDC20, ATP5MC1, RHOH, LCK, SLAMF8, NDNF, PCLAF, DTL, CHI3L2, MT1G, NR2F1, RNPS1, CD59, PEG3, NPY, C1QB, RNF167, LYRM4, MAOB, DPYSL3, SULT1C2, NPR3,
CSGALNACT1, ASXL2, LIMS1, SORD, P2RX5, TOX, DIRAS3, CYBA, ACAA1, PARM1, NDP, SLC39A8, PRF1, GREB1, WASHC4, MSMB, HOPX, TM4SF1, TCF21, ASCL1

Down-regulated or lower (243):
ABCC4 ACKR1 ACKR3 ADAMTS1 ADAMTS5 ADD3 ADIPOQ ADIRF ADO ALCAM AMOTL2 ANGPTL2 ANPEP APBB2 APOLD1 ARHGAP29 ASNS ASPN ASS1 ATF3 ATP1B3 AZU1 BEX4 BID BRD2
BRD4 BSG BST2 BTG1 C2CD2 C5AR1 CALCOCO2 CASP2 CBS CBX6 CD36 CDKN1A CEACAM7 CEP57 CHAC1 CHP1 CKM CLCA4 CLEC3B CLU CNIH4 CNPY3 CPB1 CRISPLD2 CRP
CSNK1A1 CSNK1G3 CXADR CXCL2 CYBRD1 CYP1B1 DDIT3 DDIT4 DEGS1 DES DLC1 DLD DNAJB4 DSTN E2F2 EIF1 EIF2S3 EIF4A2 EMP1 EPHA2 EPHX1 EPPK1 FABP4 FAM50A FBXO28
FBXO34 FHL1 FNTA FOSB G0S2 GABARAPL1 GABRE GADD45A GEM GLUD2 GNAS GPNMB GRB10 GREM1 GRIA2 GSN GTPBP2 GUK1 HBP1 HERC6 HERPUD1 HMG20B HMOX1 HNRNPL HOXB2
HSPA13 HSPA9 IFI44L IFI6 IFIT1 IGFBP2 IGFBP6 IL13RA1 IL1RN ISG15 ITGA7 ITPR3 JCHAIN JMJD1C KDM6A KIAA0232 KIAA0753 KLF4 KLF6 KLF9 KRCC1 KRT13 KRT15 KRT18 LAMB3
LAPTM4B LARP6 LDOC1 LIMCH1 LONP1 LPIN2 LPL LRRFIP1 LY6E LYST MAOA MFAP5 MGLL MMP19 MRFAP1L1 MX1 MXI1 MXRA5 NAMPT NBPF10 NCF4 NDRG1 NOTCH3 NR4A2 NRBF2
NUP85 NUTF2 NVL OGA OGT OLFM4 OLFML2A PANK3 PARVA PDCD4 PDE10A PDGFD PDLIM7 PENK PERP PFKFB3 PGAM1 PHGDH PIK3CA PIK3R1 PLCB1 PLCB4 PLPP1 PPL PRAME
PRUNE2 PSAT1 PTGS2 RAB9A RBCK1 RCAN1 REG1A REG1B RETREG1 RGS5 RIPK4 RIT1 RNF146 RNF187 RSAD2 RUFY2 SC5D SCG5 SCPEP1 SDCBP SERPINB2 SESN1 SH2B3 SI SLC26A3
SLC3A1 SLIT3 SMAD3 SMC1A SRGN STC2 STT3A SUPV3L1 SV2C SYBU TAC1 TAX1BP1 TBL1X TGFBR2 THBS1 THBS3 TIPARP TMEM41B TNIP1 TNNT1 TOB1 TPP2 TRAPPC3 TRIB3 TSC22D3
TSPYL2 TUBA1A TWSG1 TYROBP UCHL1 UGT2B15 UGT2B17 ULK1 UPP1 VAT1 VPS28 WDR45 WIPI1 WWC3 XPNPEP1 YBX1 YPEL5 ZFP36

Set: BRL-50481
